# ATP1B4

Organism: Homo sapiens
Source: Harmonizome dataset LINCS L1000 CMAP CRISPR Knockout Consensus Signatures
Set type: gene perturbation
Association: gene-gene associations by differential expression of gene A following perturbation of gene B
Measurement: gene expression by L1000 assay

ATPase Na+/K+ transporting family member beta 4 (NCBI Entrez Gene Database, 23439)

Increased expression (250):
DNAJA3, SPARCL1, FGFR3, NUSAP1, SELENOP, CSRP3, PRDX2, SUB1, CPVL, TMSB15A, GATM, DLGAP5, EIF1AY, CAV1, CCNA2, NMU, DUT, CST3, LRIG1, OIP5, SRSF1, FBXO5, IQGAP2, SORD, POLE2,
SLC16A1, NRN1, HBB, RPA3, RRM2, DCXR, LYZ, PSRC1, FABP7, HOPX, GINS1, PBX1, DIO2, BCHE, TMX1, LTF, GGH, IGFBP2, MAD2L1, TRMT5, SPC25, SRP9, HHEX, NSL1, RNF167,
RHOA, CLDND1, PBK, DCK, NPL, RAD51AP1, BIRC5, TMEM106B, TIA1, CHN1, CDCA4, NEIL3, STMN1, RACGAP1, CENPU, CCNE2, IMPA2, KDM5D, TSPAN6, TMEM106C, APMAP, GLUL, TTK, GSAP, CHI3L1,
CETN2, SKP2, LBR, RMI1, MSMO1, UBE2E3, SNX5, ATAD2, GPR37, KIF20A, RLIG1, ITGB3BP, EPAS1, HMGN2, PTCH1, PTPRZ1, EIF2AK2, CD40, MCM2, TMEM14B, ORC1, RFC3, GZMA, ARNT2, ANXA3,
TFPI, HMGB1, CDKN3, F13A1, PRIM1, RCN2, SNX10, TOP2A, COQ2, CD99, ALG6, THYN1, CHKB, SMC2, TCEAL9, SDHAF3, TSPAN13, ASF1A, LANCL1, KIF18A, PCNA, INSIG2, RAD54B, AQP4, RXRA,
ACP6, RNASE1, FOXF1, HNMT, HADHA, CNN3, ANP32A, PGC, DRC9, ANGEL2, DEPDC1, B3GNT1, ATG5, E2F8, KLHL23, GANAB, CREG1, SNRPB, RANBP1, ASF1B, HYOU1, TBC1D31, C1QA, GSTA4, NDP,
NUP37, COPS4, P4HB, KIF15, NUCKS1, RASGRP1, PRC1, TMEM100, P2RY14, RNASEH2A, H1-10, NIPSNAP2, GCA, MNDA, ACAD8, COMMD10, SLC37A4, BMI1, PIN1, NFATC3, DMAC2L, ITGAE, LGALS13, CSTA, DHRS11,
RBM3, DBF4, PPA2, FANCG, CPS1, GNG10, SETMAR, MARCHF7, ASPM, UAP1, CDK1, TMEM45A, ACTL6A, PEX3, NEK2, MOCS2, VRK1, TMEM165, NPM3, WDR76, HMMR, CLU, LSM2, CKS1B, MIS12,
GEMIN2, HPF1, CDS1, CPOX, S100A2, FIRRM, FXYD6, KIF18B, HDHD5, OLFM1, NUDT6, VBP1, HELLS, PRKD3, RPS4Y1, ARID4A, GOLM1, LIG1, ALDH9A1, SH3BGRL, CFI, MYO5C, APOC2, CEP55, OBI1,
CCK, DEK, EZH2, CEBPA, THAP12, SAXO6, MCM6, PRUNE1, GLO1, TFDP1, EXOSC8, CSGALNACT1, SLC2A4RG, CDC6, NDUFB6, C1R, MAT2B, AURKA, CDC7, ERH, ARPC5, SPARC, CCNB2, CDC25C, HS3ST1

Decreased expression (250):
HSPA1A, TFPI2, INHBA, CHAC1, MMP1, IER5, CDKN1A, CXCL8, NID2, MAP7, GADD45A, MVP, THBS2, ASS1, CA12, MX1, CRYAB, CHGB, HMOX1, TM4SF1, SFRP4, CEACAM5, ADAMTS1, AKR1C2, SERPINB2,
CTSD, CCN2, AREG, JMJD6, ATF3, PHLDA2, AMIGO2, CXCL2, NVL, LXN, LGALS3BP, INPP4B, LCN2, H2BC5, GPRC5A, PABPC4, ZMAT3, SQSTM1, RGS4, KLF6, TIPARP, TP53I3, SPATA20, TNFRSF10B, CLTB,
IGFBP6, NT5E, IPO13, LAMB1, GREM1, CALB1, ECM1, DNAJB2, KLK10, CD55, SMC1A, SNAI2, ADM, KRT19, PLK2, INAVA, LRRC15, HDAC9, GPX2, ISG20, THBS1, MAST4, GULP1, SWAP70, RRAGC,
FN1, SMAD3, SLC2A6, APOD, HTRA1, SIK1, MFAP5, TACC2, ANKRD11, ELF3, PERP, DYNLL1, UBE2L6, NEFM, MICAL2, RHBDF1, RPS27L, GAS6, FTH1, CEMIP, SLIT1, CTSZ, EIF6, ITGA5, PPP1R15A,
SERPINE1, LTBP2, KLHL24, YBX1, GATA6, NRCAM, SRPX, SUPV3L1, RND3, PIEZO2, ZFP36, NOTCH1, FHL2, LIF, CLDN3, BTG2, PTK2B, PCOLCE, MYOF, MAFF, POSTN, TOB1, MICAL1, SCG5, QPRT,
HSPA6, EPS8L2, GPX7, RIPK2, AK1, IGLL1, ABHD4, MMP3, MALL, SCGB2A1, INA, CST1, BHLHE41, VEGFC, AKR1C1, GNG11, ATP8B1, KRT14, ACAN, PDZK1IP1, PTHLH, AMOTL2, RCAN1, ARTN, NR4A2,
KRT8, RNF128, ANK3, PIK3IP1, IFIT3, LPIN1, SPINK1, CEL, TPD52L1, TENT5A, RFTN1, DKK1, COL10A1, S100A11, PEG10, LAMB3, SP100, SGK1, MAGEA3, LAMP5, AHNAK2, RRS1, TIMP2, TRIM29, PYCARD,
NRG1, RRAGD, UCHL1, BAX, AKR1B1, IFI27, IL6, DDAH1, IL1B, GARS1, PRRG1, NEU1, LAT2, DPP4, PLPP2, CDH17, CCND3, ISG15, SLC12A2, ARMCX1, HSPB1, GNAS, DNAJB1, MYO1B, GALNT14,
MYC, TNFAIP3, CTSA, LMCD1, SEMA3B, SMAD7, SLC20A1, NEAT1, RTCA, GRN, SPRR3, AEBP1, AOC1, PMAIP1, TSLIG3A, MLLT11, PLXND1, EHD3, LAMC2, DSP, STS, MISP, SGCE, EPHA2, DNAJC2,
PIK3CA, SNCA, PARVA, LEFTY1, IGF1R, RALA, ZNF160, PLAAT3, CXCL3, FOXD1, IER3, USP3, PELI1, YPEL5, VDAC2, ZNF91, IFRD1, GAREM1, NFATC1, RGS3, ZNF331, VGLL4, OLFML2A, SOX4, TCF7

Link: https://ncbi.nlm.nih.gov/gene/23439
